Organism: Homo sapiens
Source: Enrichr library LINCS L1000 Chem Pert
Set type: genes differentially expressed after treatment with a drug or compound
Resource: https://clue.io/

Up-regulated or higher (32):
ALDOA, ALOX5AP, AMDHD2, ANKRD2, APEH, ARHGAP25, ARHGEF18, ARRB2, ATP6V0A1, BMAL1, CALY, CAPN10, CEP43, CTSL, ESRRB, GJD2, GNAI2, H3C3, HFE, ITGB3, NR2F6, NRTN, ODAD2, OXA1L, PMPCA,
PNLIPRP2, POP4, PPID, PROM1, PTPN13, ST3GAL6, TCTA

Down-regulated or lower (9):
GNAT1, ATF1, ANXA11, CLDN7, TIMM9, SCRN1, SNHG20, ELK4, ATP2B2

Set: CPC004 PC3 24H-brompheniramine maleate-10.0
